Organism: Homo sapiens
Source: Harmonizome dataset CMAP Signatures of Differentially Expressed Genes for Small Molecules
Set type: small molecule perturbation
Association: gene-small molecule associations by differential expression of gene following small molecule perturbation
Measurement: gene expression by microarray

Increased expression (100):
- SPON2 (spondin 2)
- NAT9 (N-acetyltransferase 9)
- RREB1 (ras responsive element binding protein 1)
- ENOSF1 (enolase superfamily member 1)
- STXBP1 (syntaxin binding protein 1)
- SFN (stratifin)
- TM7SF2 (transmembrane 7 superfamily member 2)
- GDF11 (growth differentiation factor 11)
- SLC8B1 (solute carrier family 8 member B1)
- DPY19L1 (dpy-19 like C-mannosyltransferase 1)
- CPED1 (cadherin like and PC-esterase domain containing 1)
- ATP8B1 (ATPase phospholipid transporting 8B1)
- ORAI2 (ORAI calcium release-activated calcium modulator 2)
- ERG28 (ergosterol biosynthesis 28 homolog)
- UCP2 (uncoupling protein 2)
- LETM1 (leucine zipper and EF-hand containing transmembrane protein 1)
- SLC67A1 (solute carrier family 67 member 1)
- C5AR1 (complement C5a receptor 1)
- CLCN6 (Cl-/H+ antiporter 6)
- CA7 (carbonic anhydrase 7)
- BAX (BCL2 associated X, apoptosis regulator)
- BLTP1 (bridge-like lipid transfer protein family member 1)
- OSBPL3 (oxysterol binding protein like 3)
- PECAM1 (platelet and endothelial cell adhesion molecule 1)
- AGTPBP1 (ATP/GTP binding carboxypeptidase 1)
- YWHAH-AS1 (YWHAH antisense RNA 1)
- INPP5E (inositol polyphosphate-5-phosphatase E)
- CERT1 (ceramide transporter 1)
- XYLT2 (xylosyltransferase 2)
- PPFIA3 (PPFI scaffold protein A3)
- FTO (FTO alpha-ketoglutarate dependent dioxygenase)
- BCL3 (BCL3 transcription coactivator)
- PLCD1 (phospholipase C delta 1)
- ELOVL6 (ELOVL fatty acid elongase 6)
- HPS4 (HPS4 biogenesis of lysosomal organelles complex 3 subunit 2)
- TINF2 (TERF1 interacting nuclear factor 2)
- ZKSCAN5 (zinc finger with KRAB and SCAN domains 5)
- GYPB (glycophorin B (MNS blood group))
- ATP6V0E1 (ATPase H+ transporting V0 subunit e1)
- MYT1 (myelin transcription factor 1)
- TIMM22 (translocase of inner mitochondrial membrane 22)
- SSX2IP (SSX family member 2 interacting protein)
- LSS (lanosterol synthase)
- BTRC (beta-transducin repeat containing E3 ubiquitin protein ligase)
- NCR2 (natural cytotoxicity triggering receptor 2)
- GSAP (gamma-secretase activating protein)
- HIRA (histone cell cycle regulator)
- NINJ2 (ninjurin 2)
- SCML1 (Scm polycomb group protein like 1)
- FSCN1 (fascin actin-bundling protein 1)
- DTX4 (deltex E3 ubiquitin ligase 4)
- MUL1 (mitochondrial E3 ubiquitin protein ligase 1)
- KIAA0586 (KIAA0586)
- KLK1 (kallikrein 1)
- TNFAIP2 (TNF alpha induced protein 2)
- ALOX15B (arachidonate 15-lipoxygenase type B)
- CCNJ (cyclin J)
- ARMCX3 (armadillo repeat containing X-linked 3)
- SLC29A3 (solute carrier family 29 member 3)
- CYP27A1 (cytochrome P450 family 27 subfamily A member 1)
- BICRA (BRD4 interacting chromatin remodeling complex associated protein)
- SND1-IT1 (SND1 intronic transcript 1)
- SUSD6 (sushi domain containing 6)
- TRIB2 (tribbles pseudokinase 2)
- ZFYVE16 (zinc finger FYVE-type containing 16)
- TCP11L1 (t-complex 11 like 1)
- ACTN2 (actinin alpha 2)
- NHEJ1 (non-homologous end joining factor 1)
- SH3BP2 (SH3 domain binding protein 2)
- CSTF2T (cleavage stimulation factor subunit 2 tau variant)
- PLD2 (phospholipase D2)
- PGRMC2 (progesterone receptor membrane component 2)
- SH3BP5 (SH3 domain binding protein 5)
- TNFRSF13B (TNF receptor superfamily member 13B)
- ARB2A (ARB2 cotranscriptional regulator A)
- COG5 (component of oligomeric golgi complex 5)
- KCTD13 (potassium channel tetramerization domain containing 13)
- BNIP1 (BCL2 interacting protein 1)
- PKNOX1 (PBX/knotted 1 homeobox 1)
- CSF1R (colony stimulating factor 1 receptor)
- ADNP2 (ADNP homeobox 2)
- SCD (stearoyl-CoA desaturase)
- ZFYVE9 (zinc finger FYVE-type containing 9)
- NRGN (neurogranin)
- UNC45A (unc-45 myosin chaperone A)
- GBA1LP (glucosylceramidase beta 1 like, pseudogene)
- HIVEP1 (HIVEP zinc finger 1)
- DRC8 (dynein regulatory complex subunit 8)
- MAST2 (microtubule associated serine/threonine kinase 2)
- CEACAM5 (CEA cell adhesion molecule 5)
- WBP2 (WW domain binding protein 2)
- TMEM134 (transmembrane protein 134)
- SLC67A1-AS (SLC67A1 antisense RNA)
- N4BP1 (NEDD4 binding protein 1)
- ACACA (acetyl-CoA carboxylase alpha)
- SAG (S-antigen visual arrestin)
- PPP1R7 (protein phosphatase 1 regulatory subunit 7)
- SQLE (squalene epoxidase)
- FGD1 (FYVE, RhoGEF and PH domain containing 1)
- ADAMTS7 (ADAM metallopeptidase with thrombospondin type 1 motif 7)

Decreased expression (99):
AATF ABHD3 ABHD4 APH1B ATAD2 ATAD2B BCCIP CARHSP1 CASZ1 CCNP CD244 CDK9 CENPC CENPQ CHAF1B CHST11 CNPY3 COMMD10 COQ4 COQ6 DCUN1D1 DDB2 DEF8 DENND4A DEPDC1
DFFA DGCR11 DHX38 ECI1 ECM1 EIF2S3 ERCC2 EXOSC9 FAM193B FASTKD5 FBXO5 G6PD GMCL1 GPS1 GTF3C4 H1-4 IL4R JMJD1C KRI1 LOC202181 LRP3 LYRM2 MACIR MAPK3 MEST
MFSD12 MOSPD3 MRPS15 MTG1 NEMF NOC2L NOD1 NSMF NTHL1 NVL OCEL1 PAFAH1B3 PDCD5 PJA1 PLK1 PNKP PODNL1 PPDPF PPIEL PPM1G PSMC3 PTPRCAP RAD54L RALA RRP9
SETD6 SIRT6 SIRT7 SLC16A10 SMYD5 SNRPC SPI1 SPR SRGAP2 STRA13 TEFM TMEM11 TNFRSF12A TRAIP TSR2 UBE2M UBXN2B USP20 USP6 VILL XPA ZNF281 ZNF8 ZW10

Gene list: oxetacaine-1984
